# Tubulin inhibitor 6_A-172

Organism: Homo sapiens
Source: Harmonizome dataset Tahoe Therapeutics Tahoe 100M Perturbation Atlas
Set type: drug perturbation
Association: gene-drug perturbation associations by differential expression of gene following drug perturbation
Measurement: gene expression by RNA-seq

Tubulin inhibitor 6 perturbation in A-172 cell line (Tahoe Therapeutics)

Increased expression (100):
TRIO, DCBLD2, KCNMA1, POTEF, HSP90AB1, TPM3, ABCA1, SPTBN1, DST, AKT3, FNDC3B, LDHA, FLNB, PALM2AKAP2, MYH9, P4HB, BHLHE40, NAV2, ACTG1, GBE1, SEPTIN9, STAT1, APP, AHNAK, THBS2,
RUNX1, MBNL2, OGA, ARRDC3, MSN, HIVEP2, PLOD2, KLF7, COL3A1, MYOF, DLG1, CRIM1, IQGAP1, FSTL1, ATP13A3, PBX3, UAP1, CTNNA1, ABL2, PTPN14, PCBP2, FNIP1, YWHAQ, RHOBTB3, COL5A2,
NAV1, COPA, HNRNPA2B1, HDAC9, CD44, ETS1, PICALM, EIF2AK2, EIF4G2, FBXL7, ASPH, RRM2, LAMC1, SBF2, CENPF, NEK7, GLIS3, ERBIN, TNIP1, IGF2BP3, SMC4, SQSTM1, ADAM9, ADAR, PPFIBP1,
ANXA2, AUTS2, NHS, SPTAN1, PRELID2, BNIP3L, NPM1, FXR1, SUCO, GLS2, PTK2, NFE2L1, DSPP, RTN4, CKAP5, GPC6, UBA6, ATXN1, EGLN1, FBN1, ITGB1, XPO1, HELZ, ZEB1, DCAF6

Decreased expression (100):
VIM, TMSB10, IGFBP3, AKAP12, CSTB, S100A10, MT2A, PLAT, FN1, ADAMTS6, TPT1, ABI3BP, SUCNR1, S100A6, PODXL, PTMA, SPARC, HLA-B, HSPA5, ZFP36L1, RPS24, LMNA, RPL37A, RPL35A, PRSS23,
S100A11, ISG15, SORBS2, FTL, IFI6, IFITM1, RPLP2, IFITM3, RPL28, RPS8, RPS19, SLC38A1, HLA-C, SEC61G, RPS27A, MRPS6, IFIT3, DIRAS3, TIMP2, HSPB1, DKK1, TUBB4B, RPL34, RPLP1, CAVIN1,
RPS15, NDRG1, CCND1, KRT81, S100A9, RPS27, CDC42EP3, S100A4, RPL36, TPM1, SERPINE2, RPS23, HLA-A, RPS13, RPS6, RPS14, RPL9, SAMD9, RRBP1, RPS3, RPS12, COL8A1, MARCKS, MYL12A, RPL12,
IRF2BP2, GNAS, LRRC17, RPL31, COX4I1, ULK1, RPS21, PFN1, CD81, FLT1, TMEM158, KCNQ5, RPS25, FRMD4A, SCD, EIF5B, LGALS1, IFI27, RPL38, IL7R, LOX, TAGLN2, SH3BGRL3, TUBB, ARL4C
